LJP006 LNCAP 3H-AT-7519-10
Homo sapiens, Enrichr library LINCS L1000 Chem Pert

Set type: genes differentially expressed after treatment with a drug or compound
Resource: https://clue.io/

Up-regulated or higher (50):
- FLRT2 (fibronectin leucine rich transmembrane protein 2)
- CHI3L2 (chitinase 3 like 2)
- COL1A2 (collagen type I alpha 2 chain)
- PAPSS2 (3'-phosphoadenosine 5'-phosphosulfate synthase 2)
- PPIC (peptidylprolyl isomerase C)
- FOSB (FosB proto-oncogene, AP-1 transcription factor subunit)
- NTS (neurotensin)
- GPM6A (glycoprotein M6A)
- HPGD (15-hydroxyprostaglandin dehydrogenase)
- NLGN4X (neuroligin 4 X-linked)
- IFI6 (interferon alpha inducible protein 6)
- STEAP1 (STEAP family member 1)
- G0S2 (G0/G1 switch 2)
- LTBP1 (latent transforming growth factor beta binding protein 1)
- SERPINE2 (serpin family E member 2)
- A2M (alpha-2-macroglobulin)
- EIF5A (eukaryotic translation initiation factor 5A)
- FABP4 (fatty acid binding protein 4)
- IFITM3 (interferon induced transmembrane protein 3)
- RPS5 (ribosomal protein S5)
- SLC1A4 (solute carrier family 1 member 4)
- DNAJC12 (DnaJ heat shock protein family (Hsp40) member C12)
- COL3A1 (collagen type III alpha 1 chain)
- RGS10 (regulator of G protein signaling 10)
- TNNC1 (troponin C1, slow skeletal and cardiac type)
- ERAP1 (endoplasmic reticulum aminopeptidase 1)
- MLF1 (myeloid leukemia factor 1)
- ME1 (malic enzyme 1)
- CD36 (CD36 molecule (CD36 blood group))
- OSBPL10 (oxysterol binding protein like 10)
- VWA5A (von Willebrand factor A domain containing 5A)
- APOC1 (apolipoprotein C1)
- LRRC17 (leucine rich repeat containing 17)
- LPL (lipoprotein lipase)
- DENND2D (DENN domain containing 2D)
- CETN2 (centrin 2)
- GNB5 (G protein subunit beta 5)
- WFDC2 (WAP four-disulfide core domain 2)
- PFKL (phosphofructokinase, liver type)
- G6PD (glucose-6-phosphate dehydrogenase)
- SLC26A2 (solute carrier family 26 member 2)
- MAST2 (microtubule associated serine/threonine kinase 2)
- NR4A2 (nuclear receptor subfamily 4 group A member 2)
- TMEM45A (transmembrane protein 45A)
- MAGEA3 (MAGE family member A3)
- STEAP3 (STEAP3 metalloreductase)
- MYOF (myoferlin)
- ANXA4 (annexin A4)
- SRPX (sushi repeat containing protein X-linked)
- CES1 (carboxylesterase 1)

Down-regulated or lower (97):
- CANT1 (calcium activated nucleotidase 1)
- GMNN (geminin DNA replication inhibitor)
- SPOCK1 (SPARC (osteonectin), cwcv and kazal like domains proteoglycan 1)
- SAP30 (Sin3A associated protein 30)
- CCNF (cyclin F)
- SLC31A2 (solute carrier family 31 member 2)
- NFKBIA (NFKB inhibitor alpha)
- IGHM (immunoglobulin heavy constant mu)
- ADM (adrenomedullin)
- TSC22D3 (TSC22 domain family member 3)
- DDIT3 (DNA damage inducible transcript 3)
- DNAJB1 (DnaJ heat shock protein family (Hsp40) member B1)
- TBP (TATA-box binding protein)
- SLC27A3 (solute carrier family 27 member 3)
- WEE1 (WEE1 G2 checkpoint kinase)
- MARCKS (myristoylated alanine rich protein kinase C substrate)
- EIF5 (eukaryotic translation initiation factor 5)
- MTSS1 (MTSS I-BAR domain containing 1)
- IGKV1-5 (immunoglobulin kappa variable 1-5)
- SOX4 (SRY-box transcription factor 4)
- CHIC2 (cysteine rich hydrophobic domain 2)
- MEX3C (mex-3 RNA binding family member C)
- ZNF217 (zinc finger protein 217)
- PLPP3 (phospholipid phosphatase 3)
- IER5 (immediate early response 5)
- FOXO3 (forkhead box O3)
- FOXJ3 (forkhead box J3)
- ZFP36L2 (ZFP36 like 2 zinc finger CCCH-type)
- MED17 (mediator complex subunit 17)
- SCGB2A2 (secretoglobin family 2A member 2)
- CD44 (CD44 molecule (IN blood group))
- BASP1 (brain abundant membrane attached signal protein 1)
- TIPARP (TCDD inducible poly(ADP-ribose) polymerase)
- CTBP2 (C-terminal binding protein 2)
- CCND2 (cyclin D2)
- AUTS2 (activator of transcription and developmental regulator AUTS2)
- FASTKD5 (FASTK mitochondrial RNA regulator 5)
- CDKN1B (cyclin dependent kinase inhibitor 1B)
- TBX3 (T-box transcription factor 3)
- CYP1B1 (cytochrome P450 family 1 subfamily B member 1)
- HILPDA (hypoxia inducible lipid droplet associated)
- EPHB2 (EPH receptor B2)
- IGKV4-1 (immunoglobulin kappa variable 4-1)
- SCGB1D2 (secretoglobin family 1D member 2)
- CHORDC1 (cysteine and histidine rich domain containing 1)
- ISG20L2 (interferon stimulated exonuclease gene 20 like 2)
- IGFBP5 (insulin like growth factor binding protein 5)
- MYB (MYB proto-oncogene, transcription factor)
- KRT7 (keratin 7)
- BTG1 (BTG anti-proliferation factor 1)
- EED (embryonic ectoderm development)
- NET1 (neuroepithelial cell transforming 1)
- AURKA (aurora kinase A)
- PFKFB3 (6-phosphofructo-2-kinase/fructose-2,6-biphosphatase 3)
- CCNA2 (cyclin A2)
- HSPA6 (heat shock protein family A (Hsp70) member 6)
- JMJD6 (jumonji domain containing 6, arginine demethylase and lysine hydroxylase)
- CEBPB (CCAAT enhancer binding protein beta)
- CCNG2 (cyclin G2)
- GATA2 (GATA binding protein 2)
- ADRB2 (adrenoceptor beta 2)
- HERPUD1 (homocysteine inducible ER protein with ubiquitin like domain 1)
- CEBPA (CCAAT enhancer binding protein alpha)
- TFAP2C (transcription factor AP-2 gamma)
- TGIF1 (TGFB induced factor homeobox 1)
- NRIP1 (nuclear receptor interacting protein 1)
- GSPT2 (G1 to S phase transition 2)
- APOLD1 (apolipoprotein L domain containing 1)
- MYC (MYC proto-oncogene, bHLH transcription factor)
- TIMM9 (translocase of inner mitochondrial membrane 9)
- CXCL12 (C-X-C motif chemokine ligand 12)
- TNFSF10 (TNF superfamily member 10)
- PTGER4 (prostaglandin E receptor 4)
- KHDC4 (KH domain containing 4, pre-mRNA splicing factor)
- CHSY1 (chondroitin sulfate synthase 1)
- KLF10 (KLF transcription factor 10)
- TOB2 (transducer of ERBB2, 2)
- VEGFA (vascular endothelial growth factor A)
- RHOB (ras homolog family member B)
- MAT2A (methionine adenosyltransferase 2A)
- MAFB (MAF bZIP transcription factor B)
- NUP62 (nucleoporin 62)
- SACS (sacsin molecular chaperone)
- IGLV2-23 (immunoglobulin lambda variable 2-23)
- CD24 (CD24 molecule)
- USP1 (ubiquitin specific peptidase 1)
- IGLJ3 (immunoglobulin lambda joining 3)
- TUFT1 (tuftelin 1)
- IGLV3-19 (immunoglobulin lambda variable 3-19)
- CDC25A (cell division cycle 25A)
- NFIL3 (nuclear factor, interleukin 3 regulated)
- DDIT4 (DNA damage inducible transcript 4)
- XBP1 (X-box binding protein 1)
- AHNAK (AHNAK nucleoprotein)
- SNAI2 (snail family transcriptional repressor 2)
- ETS2 (ETS proto-oncogene 2, transcription factor)
- RBM15 (RNA binding motif protein 15)
